Organism: Homo sapiens
Source: Harmonizome dataset LINCS L1000 CMAP Signatures of Differentially Expressed Genes for Small Molecules
Set type: small molecule perturbation
Association: gene-small molecule associations by differential expression of gene following small molecule perturbation
Measurement: gene expression by L1000 assay

Increased expression (59):
1060P11.3, AHNAK2, ARL6IP5, BBOX1, BCL6, CD59, CEBPD, CPM, DDIT4, DUSP1, EMP1, F3, FKBP5, GADD45A, GADD45B, GLRX, GLUL, IFITM1, IFITM3, IL1R2, KLF9, LAMP5, MAOA, MAPT, MBD2,
MCL1, MFAP5, MKNK2, NEFL, NFKBIA, NNMT, NOL3, PAM, PDLIM1, PEG10, PER1, PGC, PRKCD, PTPRO, RGS1, RGS2, S100A2, S100A8, SAP30, SDC1, SERPINE1, SFTPA2, SV2C, TLR4, TMT1A,
TSC22D3, TSPAN13, TXNDC9, TXNIP, UBE3B, VCAN, ZBTB16, ZFP36, ZW10

Decreased expression (66):
ANXA3, APOBEC3B, ASNS, BIRC3, BMP2, C2CD2, CA2, CCL2, CCL20, CCL5, CEACAM5, CHMP4A, CKM, CLU, COQ8A, CPB1, CXCL1, CXCL10, CXCL11, CXCL8, DUSP4, EPHA2, FLRT2, FOSL1, FZD7,
GDF15, GPRC5B, HHEX, HMG20B, HMOX1, HSPA1A, ID1, ID3, IER3, IGFBP3, IGHM, IKZF1, IL32, KRT18, LCN2, LEF1, LGALS3, MDK, MID1, MMP12, MMP9, NAP1L1, NELL2, NFE2L3, NLRP2,
NQO1, NTS, OLFM4, PHLDA1, PLK2, PPIF, PRSS21, RAP1GAP, RELB, SCGB1D2, SCGB2A2, SERPINB9, SMAD3, SOX9, STK32B, VEGFA

Gene set: BRD-A22707317_-666_A549_6.0_h_10.0_um
